# CRCGN010_HEPG2_24H:A08

Organism: Homo sapiens
Source: Harmonizome dataset Carcinogenome Chemical Perturbation Carcinogenicity Signatures
Set type: small molecule perturbation
Association: gene-small molecule perturbation associations by differential expression of gene following small molecule perturbation
Measurement: gene expression by L1000 assay

oxyquinoline 20.1 um perturbation at 24 h in HEPG2 (Carcinogenome)

Increased expression (137):
MYLK INPP1 MTHFD2 SYNE2 PPARG TRIB3 SQOR GPATCH8 ABCC5 KLHL21 ADGRE5 NFIL3 CHN1 CIAO3 TIMP2 UBQLN2 TXNRD1 INTS3 CCNF ABHD4 ANKRD10 RAP1GAP PHGDH VPS28 MBNL2
GATA3 LCN2 SSBP2 EIF4EBP1 NOSIP PRR15L KCNK1 ADO AXIN1 VGLL4 TWF2 PSPC1 LPAR2 CNPY3 MYC MAP7 CASC3 PCK2 AARS1 YARS1 EGR1 FOSL1 STX1A GPER1 CDPF1
SLC1A5 ALDH1A3 CSNK1E RAB21 NPC1 PTPN12 CEMIP2 MVP TARS1 ARHGEF2 PTPRK TRIB1 DDIT4 CRISPLD2 CTNNBIP1 CREG1 ARHGAP5 SQSTM1 DUSP6 KEAP1 SLC75A1 ZMIZ1 VAT1 REPS2 TOX3
ITGB5 NINL MGLL PHKA1 SPTAN1 NR0B2 ANKRD28 ABL1 IGF2R ARMCX5 CCNA1 EGF ULK1 PRKCD GARS1 MMUT IER3 CLPX NNT JMJD1C GBP2 CSRNP2 TENT2 ASNS IGF2BP2
TET3 MACF1 PRSS8 ATP6V0A4 CHIC2 ABLIM3 CCDC92 GAREM1 CARS1 DRAP1 RASL11B NAV2 PHC2 ADGRG1 TBC1D8 TERF2IP MBTPS1 NIBAN1 DNAJB2 RBM10 SHROOM2 NAXD ARHGAP12 YIPF3 GFPT1
RAB20 MID1IP1 FBXO7 GOLGB1 HDAC5 CYFIP2 VPS51 HIVEP2 PPP2R5E TRIP4 UBL3 EVL

Decreased expression (257):
CDC20, CCNB1, ISOC1, TCTN1, ITGAE, PLEKHJ1, OXA1L, RFC2, PSRC1, DNM1L, CCNB2, KDM3A, HMGCR, POLE2, TARBP1, LDHD, HMGCS1, SOAT2, AURKB, ITFG1, HSPA1A, RBM15B, HSPB1, HERPUD1, PEG10,
MELK, TLCD3A, HSD17B11, ALDOC, GOLT1B, GNAS, LSP1, DDX47, ATP6V0B, FDFT1, DNAJA3, SLC35F2, LBR, RNASE7, RBM34, CD320, HAT1, HADH, FXN, PLK1, MSH6, PSMG1, THAP11, PGAM4, RPUSD2,
AMDHD2, PCBD1, SUPV3L1, PYCR3, GEMIN6, HEBP1, DERA, ZNF528, PYY, HTD2, SDF2L1, ELAC1, SUV39H1, CRELD2, EXOSC9, POLR1A, NLRP2B, PLEKHA2, NUDT6, MTNAP1, WBP11, MRPL35, RFC5, IL12A, LIN7B,
ZG16, CHRNB1, BIRC5, ERC2, PECR, TLR4, TNNT3, TIMM8A, JMJD4, MRPL17, MS4A12, TRMT5, ORC6, CHRNA9, TUBB6, STMN1, CEBPA, SLCO5A1, SNX3, MYH7, TRAPPC3, LOC124900388, TIMM17A, MYF6, MRPL39,
YARS2, HEMK2, ZNF747, RUVBL1, CBR1, COPS7A, CDC25B, TOP2A, SLC30A10, ZNF274, ERO1A, STARD5, MIS12, CLEC2D, SNUPN, IFNB1, DGKQ, APEX2, AMPD1, PIAS2, DBF4, MYOZ2, NLRP1, RRP12, RIOK2,
TRDN, GSTK1, DHX29, TNNI1, NDUFB5, ADGRB2, ACTN2, NT5DC2, BAHD1, CA3, TMEM177, DFFA, TPM3, COLGALT1, TPSG1, MYLK3, CSRP3, NR2F6, CAPRIN2, GSG1, COA7, MYBPC2, DIRAS3, PRND, SPACA1,
FAH, ATP2A1, ANKRD7, CDKN3, HMGN2, TRIM36, YKT6, CA7, DDX28, RAD51B, M6PR, LINC02854, MDH1, SPEF1, SCAND1, MYEF2, EDA2R, GUCA2B, OCA2, GPR6, HMOX1, TFDP1, TMEM259, CMAS, TSNAXIP1,
AKIP1, RPP38, KERA, DENND1C, RDH5, SCN2B, PDE1B, MAP1LC3C, KPNA2, PARP1, DONSON, TXLNA, CASQ1, SLC45A2, TYW2, MYL6B, PIGP, ATXN7L1, UBE2NL, PPAN-P2RY11, MYL2, GPS2, DFFB, TPI1, MAGEC1,
ABHD17A, HGH1, CDX1, CASP7, PIMREG, CEACAM7, FIRRM, SPPL2B, ACE, SEM1, TMEM186, TUBGCP5, NUCB2, ZNF835, LRRC17, LINS1, GTF2A2, EXO1, SNRPD3, IDH1, MORF4L2, ATG5, PBK, TK1, CENPN,
DPH5, ERMAP, FAM163A, MIS18A, CSTF1, STIMATE, PAX9, PPME1, ELP4, HMGN1, STUB1, HTR5A, CMA1, GP5, MOCS3, NUCKS1, PSMD12, WDR70, ANK1, GMNN, NUP62, LY86, QTRT1, TFDP3, PCDH8,
MAP3K7CL, SLC22A14, CDK5, VPS33A, TEF, AKAP5, COX6A2
